Set: CPC014 HT29 6H-stock1s-53863-10.0
Species: Homo sapiens
Database: Enrichr library LINCS L1000 Chem Pert
Set type: genes differentially expressed after treatment with a drug or compound
Resource: https://clue.io/

Up-regulated or higher (80):
- CALM3 (calmodulin 3)
- CAPRIN1 (cell cycle associated protein 1)
- CACNG5 (calcium voltage-gated channel auxiliary subunit gamma 5)
- ATP11A (ATPase phospholipid transporting 11A)
- SYNGR3 (synaptogyrin 3)
- NOTCH1 (notch receptor 1)
- ERGIC3 (ERGIC and golgi 3)
- CD81 (CD81 molecule)
- CCR9 (C-C motif chemokine receptor 9)
- ANKRD12 (ankyrin repeat domain 12)
- ANKRA2 (ankyrin repeat family A member 2)
- NR0B2 (nuclear receptor subfamily 0 group B member 2)
- BATF (basic leucine zipper ATF-like transcription factor)
- PCCB (propionyl-CoA carboxylase subunit beta)
- CEP97 (centrosomal protein 97)
- LOXL3 (lysyl oxidase like 3)
- ZNF586 (zinc finger protein 586)
- AMT (aminomethyltransferase)
- ADH5 (alcohol dehydrogenase 5 (class III), chi polypeptide)
- DUSP5 (dual specificity phosphatase 5)
- DDX18 (DEAD-box helicase 18)
- HSP90B1 (heat shock protein 90 beta family member 1)
- CEP68 (centrosomal protein 68)
- CLN3 (CLN3 lysosomal/endosomal transmembrane protein, battenin)
- XPNPEP2 (X-prolyl aminopeptidase 2)
- PHGDH (phosphoglycerate dehydrogenase)
- EPOR (erythropoietin receptor)
- HEBP1 (heme binding protein 1)
- PTK2B (protein tyrosine kinase 2 beta)
- APOE (apolipoprotein E)
- NAXD (NAD(P)HX dehydratase)
- KIRREL1 (kirre like nephrin family adhesion molecule 1)
- CRBN (cereblon)
- OR10H2 (olfactory receptor family 10 subfamily H member 2)
- CLEC16A (C-type lectin domain containing 16A)
- ALDOB (aldolase, fructose-bisphosphate B)
- EDA (ectodysplasin A)
- NREP (neuronal regeneration related protein)
- HSPH1 (heat shock protein family H (Hsp110) member 1)
- DSG2 (desmoglein 2)
- FOXC2 (forkhead box C2)
- CCL25 (C-C motif chemokine ligand 25)
- RNF34 (ring finger protein 34)
- AMZ2 (archaelysin family metallopeptidase 2)
- HUS1 (HUS1 checkpoint clamp component)
- EPS15 (epidermal growth factor receptor pathway substrate 15)
- JPT2 (Jupiter microtubule associated homolog 2)
- C5 (complement C5)
- DTL (denticleless E3 ubiquitin protein ligase adapter)
- ERLIN1 (ER lipid raft associated 1)
- CCHCR1 (coiled-coil alpha-helical rod protein 1)
- CCKAR (cholecystokinin A receptor)
- CLDN7 (claudin 7)
- HDC (histidine decarboxylase)
- SH3BP5 (SH3 domain binding protein 5)
- EP300 (EP300 lysine acetyltransferase)
- HLF (HLF transcription factor, PAR bZIP family member)
- MELK (maternal embryonic leucine zipper kinase)
- HLTF (helicase like transcription factor)
- AASS (aminoadipate-semialdehyde synthase)
- FZD3 (frizzled class receptor 3)
- DICER1 (dicer 1, ribonuclease III)
- ESR1 (estrogen receptor 1)
- KNL1 (kinetochore scaffold 1)
- ENSA (endosulfine alpha)
- CLU (clusterin)
- PLCE1 (phospholipase C epsilon 1)
- COL1A1 (collagen type I alpha 1 chain)
- MIA2 (MIA SH3 domain ER export factor 2)
- BCR (BCR activator of RhoGEF and GTPase)
- ASB4 (ankyrin repeat and SOCS box containing 4)
- HNF4G (hepatocyte nuclear factor 4 gamma)
- PTPRJ (protein tyrosine phosphatase receptor type J)
- HOMER2 (homer scaffold protein 2)
- AK2 (adenylate kinase 2)
- IGHM (immunoglobulin heavy constant mu)
- CDHR1 (cadherin related family member 1)
- KLHL21 (kelch like family member 21)
- NR0B1 (nuclear receptor subfamily 0 group B member 1)
- IFNGR1 (interferon gamma receptor 1)

Down-regulated or lower (18):
ANAPC5 AURKA CD163 CDC42BPA CDK6 CTTN DYRK1A FUBP1 GABBR2 GABRA4 GTF2E2 IRF5 KDSR LAG3 MTCL1 PLCB3 SPAG7 TMCO1
